Gene set: Htt-N171-82Q Vs Htt-N171-19Q Changed Genes In Rat Striatal Neurons GSE1918
Species: Mus musculus
Database: Enrichr library HDSigDB Mouse 2021
Study: GSE1918
Set type: gene signatures collected for Huntington's disease research
Resource: https://www.hdinhd.org/

Genes (292):
Tcap, Ccn2, Rasl11b, Dnm3, Trpc3, Septin6, Igfbp7, Cited2, Amigo2, H2ac19, Ntng1, Sst, Mkrn1, Akap7, Cxxc5, Asic2, Rgs2, Ywhah, Gpr155, Lhfpl2, Gucy1b1, Trpc4, Mef2c, Rcan2, Plcb1,
Ptprf, Ackr3, Alcam, Camkv, Cplx1, Slco1c1, Patj, Baiap2, Nrgn, Chn1, Prkcb, Nxph1, Gas7, Gsn, Sphkap, Cds1, Lbh, Srsf9, C1qtnf4, Nrxn3, Myo5b, Fmc1, Ets2, Foxp1, Timm10b,
Gmpr, Cort, Cnksr2, Arpp21, Zranb2, Cbr1, Cadps2, Lmo4, Pde10a, Dusp1, Myt1l, Sorcs2, Atp2b2, Pnn, Neu2, Rnf25, Ech1, Pvalb, S100a4, Pcp4l1, Prkce, Gria3, Iqsec1, Nos1ap, Wscd1,
Kcna1, Stmn1, Asns, Cp, Hs3st2, Atp2a2, Dpm1, Ptma, Lpl, Pdlim7, Cracdl, Tmem65, Pnoc, Efhd1, Syndig1, Ppp3ca, Paxbp1, Qpct, Ngef, Atrnl1, Nell2, Epha4, Smpdl3a, Cadps, Lmo7,
Rasd1, Mtfp1, Nell1, Lgals1, Rbfox3, Dclk1, Lratd1, Scg2, Dlgap1, Hspa1a, Nnat, Sla, Gdf10, Nudt4, Igf1, Trio, Asph, Ube2l6, Vgf, Pnisr, Usp2, Cdo1, Ttc7b, Vldlr, Grp,
Kcns3, Sorcs3, Hspb1, Mmd, Sgk1, Lamb1, A2m, Ntm, Btg3, Tpbg, Penk, Bambi, Stmn4, Nptx1, Cox6a2, Scn7a, Glra2, Cbarp, Celf4, Rgs4, Ank3, Pde2a, Spaca6, Timp1, Hs3st1,
Ntrk2, Pdzrn3, Rbp1, Kcnc1, Ncald, Hopx, Tnik, Bzw2, Tmeff1, Slc24a3, Opcml, Gls2, Brinp1, Kcnc2, Acat1, Serpini1, Atp1b1, Itpr1, Gabra5, Qdpr, Exoc7, Synpr, Gucy1a1, Rtn4rl1, Serping1,
Ryr3, Sstr1, Gda, Tmem176b, Cacnb2, Inpp4b, Crtac1, Gpnmb, Cdh13, Ppp1r1b, Anxa1, Ptpn5, Hspa1b, Tspan5, Olfm1, Necab2, Vim, Adarb1, Cd200, Tmem41a, Nrsn1, Elmod1, Glmn, Kcnip2, Cnr1,
Pip4k2a, Nexn, Pgbd5, Epb41l1, Calb1, Mapk10, Pthlh, Cacng3, Limch1, Bloc1s4, Kcnd3, Lzts1, Pitpnm2, Ppm1l, Dusp14, Stk3, Enc1, Lnx1, Hrh3, Nefh, Pmvk, Cmbl, Ccnb1, Mat2b, Cks2,
Snca, Gad1, Gpr6, Apba2, Cpne5, Ryr2, Spock2, Prss23, Gas5, Plcl1, Pcp4, Nsg2, Wipf3, Pgm2l1, Rapgef5, Plk2, Nfyc, H2aj, Chrm3, Grem1, Drd1, Kcnk13, Scfd1, Meis2, Sipa1l1,
Prepl, Sytl2, Ubr1, Reln, Htr2c, Nefm, Ptprd, S100a10, Nr4a3, Npy, Gfer, Gabbr2, Nefl, Tle2, Mnat1, Kcnd2, Fstl1, Stk32c, Pdlim3, Oxct1, Aatf, Camk2a, Scin, Kcnj4, Nol3,
Pmepa1, Gadd45gip1, Gpr88, U2surp, Pde4b, Igfbp3, Scn1a, Ramp2, Peli1, Rasd2, Trib2, Dgkz, Vsnl1, Ivns1abp, Mpped1, Sin3b, Plcxd3
